Organism: Homo sapiens
Source: Enrichr library Gene Perturbations from GEO
Set type: genes differentially expressed after knockdown, knockout, mutation or overexpression of the named gene
Resource: http://www.ncbi.nlm.nih.gov/geo/

Up-regulated or higher (288):
AARS1, ACTB, ACTG1, ACTN1, ADRM1, ALDOA, ANP32B, AP2S1, AREG, ARPC1B, ARPC5L, ASNS, ASS1, ATAD2, ATF4, ATP1B1, ATP5F1B, ATP5F1D, ATP5F1E, ATP5MC1, ATP5MC3, ATP5PB, AURKA, AURKB, BANF1,
BARD1, BCAS2, BEX3, BOLA2, BSG, BUB3, CALM2, CAPZA1, CARS1, CBS, CCNB1, CCT5, CDC20, CDC25B, CDK1, CDK4, CDKN1A, CDKN3, CEBPB, CEBPG, CENPU, CEP55, CFL1, CHCHD2, CHCHD3,
CKB, CKS1B, CKS2, CLDN7, CLTC, CMC2, COPS3, CORO1C, COX5A, COX8A, CRABP2, CRIP2, CS, CSE1L, CSNK2B, CYB561, CYBA, CYC1, CYCS, DBF4, DBI, DDIT3, DDIT4, DEF8, DHCR7,
DNMT1, DUT, ECHS1, EDF1, EEF1A2, EGR3, EIF1, EIF3CL, EIF4A1, EIF4EBP1, EIF4G2, ERH, EXOSC8, FABP5, FAU, FLNA, FOXM1, FTH1, FTH1P5, G6PD, GAPDH, GARS1, GGCT, GINS2, GLO1,
GLRX2, GNAS, GNB2, GNG5, GOLPH3, GPI, GRB2, GSE1, GTF3A, H1-0, H1-10, H2AX, H2AZ1, H3-3B, H4C3, HAX1, HIGD1A, HMGB1, HMGB2, HMGN1, HNRNPAB, HNRNPR, HSP90AA1, HSPB1, IARS1,
ID1, IER3, IFRD1, IFRD2, IRAK1, JPT1, JTB, KIF20A, KIF5B, KPNA2, KPNB1, KRT10, LAPTM4B, LDHA, LGALS3, LONP1, LRRC59, MAD2L1, MAPK6, MARS1, MAZ, MCM2, MCM7, MCTS1, MEA1,
MELK, MGP, MID1IP1, MIF, MLF2, MLH1, MRPL12, MRPL9, MTCH1, MTHFD2, MYBL2, MZT2A, NCAPG2, NDC80, NDUFA13, NDUFS6, NDUFS8, NGRN, NHP2, NME1, NME1-NME2, NPDC1, NPIPA1, NUPR1, ODC1,
ORC6, P4HB, PBK, PCK2, PFKP, PFN1, PGAM1, PGK1, PHGDH, PKD1P1, PKM, POLD2, POLR2G, POMP, POTEKP, PPDPF, PPP1CA, PPP1R14B, PPP2CA, PRC1, PRMT1, PSMA4, PSMA6, PSMA7, PSMC2,
PSMC3, PSMC4, PSMC5, PSMD14, PSMD2, PSMD6, PSMD7, PSMD8, PSME2, PTGES3, PTP4A1, RAB5IF, RAC1, RACGAP1, RAD51C, RAN, RAP1B, RFC2, RFC3, RFC4, RNF187, RPL36, RPL8, RRM2, S100A10,
S100A11, SARS1, SCD, SEC61B, SEC61G, SELENOW, SERPINA3, SFN, SH3BGRL3, SHMT2, SLC1A5, SLC2A4RG, SLC3A2, SLC4A2, SLC7A5, SLIRP, SMC4, SNRPA, SNRPA1, SNRPB, SNRPC, SRP19, SRP9, STIP1, TARS1,
TCEA1, TENT5A, TFF1, TMA7, TMPO, TNFRSF12A, TNNT1, TOP2A, TPI1, TPX2, TRIB3, TUBA1B, TUBA1C, TUBB, TUBB3, TUBB4B, TUBG1, TUFM, TYMS, UBA1, UBC, UBE2C, UBE2M, UBE2S, UCP2,
UFM1, UQCRC1, VAPA, VBP1, VIPR2, VRK1, WARS1, XPOT, YARS1, YBX1, YWHAB, YWHAE, ZWINT

Down-regulated or lower (312):
ACAT1 ACKR3 ADI1 ADIPOR2 ALCAM ANXA2 ANXA2P2 ANXA3 ANXA4 APEX1 APPBP2 ARL6IP1 ARMCX1 ATP5F1A ATP5F1C ATP5MC2 ATP6V0E1 ATP6V1G1 ATRAID B2M BAMBI BCAS3 BLOC1S5 BMI1 BTF3
BTG1 C5orf15 CADM1 CAMLG CAND1 CAPRIN1 CBX3 CCNG1 CCNG2 CCNI CD164 CD24 CD59 CD9 CDIPT CERS2 CETN2 CITED2 CLNS1A COPB1 COPS5 COX6B1 CPNE3 CREG1 CSTB
CTDSP2 CUTA DAZAP2 DCAF6 DCTPP1 DDB1 DDOST DDR1 DDX5 DECR1 DHX15 DHX40 DRAM1 DSG2 DSP DSTN DYNC1I2 EAPP EEF1A1 EEF1A1P9 EEIG1 EFHD1 EFNA1 EIF2AK1 EIF3E
EIF3F EIF3G EIF3H EIF3L EIF4A2 EIF4B EIF5 ENY2 FBP1 FRAT2 FTL FXR1 FXYD3 GABARAP GABARAPL2 GDI2 GLUL GNG10 GNL3 GNS GRN GSTK1 GSTM3 GSTZ1 GTF2IP1
GUSB GYG1 H1-2 H2AC19 H2AC25 H2AC8 H2BC10 H2BC12 H2BC12L H2BC21 H2BC5 H2BC6 H2BC7 HADHB HBP1 HEATR6 HEBP1 HILPDA HNRNPA0 HNRNPA1L2 HNRNPC HSD17B4 HSP90AB1 HSPA1A HSPA1B
HSPA8 IARS2 IFITM2 IFITM3 IGBP1 IGSF3 IMP3 IMPDH2 ISCU ISOC1 ITM2B JAK1 KLHDC2 KRT18 KRT19 KRT8 LAMTOR5 LAPTM4A LASP1 LETMD1 LOC100507328 LPCAT1 LTA4H MAGED2 MATN2
MATR3 MBTPS1 MDH1 METTL9 MIR1244-3 MLPH MREG MRPS27 MT1H MT1HL1 MT1X MT2A MXI1 MYB MYC NAP1L1 NBPF10 NBPF15 NCK2 NCOA4 NDUFB4 NDUFB5 NOP53 NPC2 NPM1
NPY1R NR2F2 NR3C1 NRIP1 NSA2 OAT OSBPL9 PABPC4 PARP4 PBX1 PCMTD2 PEBP1 PERP PFDN5 PIGP PLEKHF2 PLK2 PMP22 PMPCB PNRC1 PNRC2 POLR1D PPP1CC PPT1 PRR13
PSAP PSMB4 PSMD4 PSMG2 PTMA PTMAP5 PTPN13 QARS RAB13 RAB31 RAB4A RACK1 RARS1 RBBP7 RBMX RLIM RNF44 RPL10A RPL12 RPL13 RPL13A RPL14 RPL15 RPL18 RPL18AP3
RPL22 RPL23 RPL23A RPL24 RPL28 RPL29 RPL3 RPL36AL RPL37 RPL38 RPL4 RPL41 RPL5 RPL6 RPL7A RPLP0 RPS11 RPS14P3 RPS15 RPS15A RPS21 RPS25 RPS27 RPS27L RPS29
RPS3 RPS3A RPS8 RPS9 RUFY1 SCP2 SCUBE2 SDC4 SDCBP SELENBP1 SELENOP SERBP1 SH3BGRL SH3YL1 SLC25A24 SLC35A1 SLC35E2B SLC38A1 SLC38A2 SLC41A3 SMARCE1 SNHG32 SNX10 SRI SSR2
SUMO4 SUPT4H1 SUSD6 SYF2 SYPL1 TACSTD2 TBC1D9 TBCA TCEAL1 TM9SF2 TMBIM4 TMEM123 TMEM59 TMSB4X TOB1 TOM1L1 TOMM20 TOMM7 TRAM1 TRIM8 TSEN34 TSG101 TSPYL1 TST TTC3
TUBD1 TXNL1 UBL3 UFC1 VAMP8 WASHC2C WWP1 XBP1 YPEL5 ZDHHC7 ZFP36L2 ZNF217

Set: IGF1 OE human GSE7561 sample 569
Study: GSE7561
